# Hcc1428 Lted Post Ligand GSE154058 6

Organism: Homo sapiens
Source: Enrichr library RNAseq Automatic GEO Signatures Human
Set type: genes differentially expressed between conditions of a GEO RNA-seq study

Up-regulated or higher (250):
ABCA1, ABCA12, ABCA4, ABCC11, ABCC12, ABCC5, ACER2, ACP6, ACSS3, ADIRF, AHNAK, AKAP13, ANK3, ANKMY1, AP000769.1, APEX2, APMAP, AR, ARFGEF3, ARHGAP32, ARHGAP8, ARHGEF37, ARID5B, ATG16L1, ATG2B,
ATOSA, ATP7B, ATP9A, ATXN3, B3GALT5, BCAS1, BCL9, BLNK, BMP4, C17orf58, C1orf74, C9orf152, CA5B, CACNA1D, CACNG8, CALCOCO1, CCNG2, CD164, CD47, CD55, CDKL5, CDYL2, CEACAM5, CEACAM6, CEMIP,
CEP290, CHD6, CIB1, CLCA2, CLMN, CMYA5, CORO2A, CTNND1, CUL4B, CX3CR1, CXCR4, CYBRD1, CYFIP2, CYP1A1, CYP4B1, CYP4Z2P, DCAF4, DDI2, DENND11, DEPP1, DNMBP, DYNC1H1, EDEM1, ELL2, EMP1,
ENTPD5, EP300, ERBB2, ERBB3, ERBB4, ETV6, F7, FAM161B, FBXO32, FOXA1, FUT8, GALNT10, GALNT6, GALT, GATA3, GOLGA2P5, GPRC5A, GRIK1, GRM4, GSDMB, HACD4, HAL, HAS3, HBP1, HCAR1,
HECTD4, HERC1, HERPUD1, HIVEP1, HUWE1, IKBKB, IL17RE, IQCN, IRF6, IRGM, ITPR1, ITPRIPL2, KCNMA1, KDM5B, KHNYN, KIAA0319L, KIAA1217, KIF13B, KITLG, KLHL24, KMT2C, LIMA1, LIPH, LNPEP, LPIN2,
LRBA, LRP10, LRRK1, LTA4H, LURAP1L, MARF1, MB, MBOAT2, MLPH, MPDZ, MRNIP, MT-ATP6, MT-CO1, MT-CO3, MT-CYB, MT-ND4, MTATP6P1, MTND4P12, MTRNR2L10, MTRNR2L11, MUC16, MYO1B, NBPF12, NBPF13P, NCOA2,
NCOA3, NEDD4L, NHSL2, NIBAN1, NPNT, NUDT4, ORC4, PATJ, PAWR, PBX1, PCDH9, PCDHAC1, PCLO, PDZD2, PHF20, PHLDB2, PIK3IP1, PIK3R3, PIP, PLBD2, PLCH1, PLTP, PLXNC1, PNPLA7, POTEI,
PPFIBP2, PPP1R3E, PRKAB2, PYGL, RBFOX2, RCC2, RFX5, RNF144B, RNF213, RNF43, RP11-111F16.2, RP11-274B21.2, RP11-308D16.2, RP11-574K11.31, RPL13A, RPS19, SGMS1, SIDT1, SLC12A2, SLC20A2, SLC22A4, SLC2A10, SLC4A8, SLC9A4, SMAD1,
SMAD3, SORL1, SPDYE16, SPRED3, SPTLC2, SRARP, STS, SYNPO, SYT17, SYTL2, TAB3, TACC1, TCAF2, TCEAL1, TCEAL3, TCEAL4, TCP11L2, THTPA, TM4SF1, TM4SF18, TMC5, TMEM150C, TMEM268, TNRC6B, TNS3,
TP53INP1, TRERF1, TRIM56, TRIM66, TRO, TTC39B, TTLL3, TXNIP, TXNRD1, UBE2H, UBR4, USP49, UTRN, VSIG10, WSB1, YPEL2, ZDHHC16, ZDHHC7, ZFYVE26, ZNF397, ZNF431, ZNF493, ZNF652, ZNF704, ZNF80

Down-regulated or lower (250):
HR, EPB41L3, H4C3, PGR, PPIF, FCMR, PEG10, POLD1, H2BC21, TIMELESS, DHFR, H2BC9, CCND1, HSPD1, H2AC18, SPC25, BRI3BP, E2F2, PLOD2, SLBP, RBM24, H4C11, H4C14, IPO4, MYBL1,
PTGES, C1QTNF6, EGR3, MASTL, CELSR2, H2BC18, STARD10, RAD54B, NUCLEOLIN, HSPA8, H2AC20, ATAD2, ZNF724, KRT13, SRSF2, CYP2B7P, DSCC1, H2AC15, CISH, H2BC26, KCNK6, H2BC5, DHRS2, SDC2, MCM2,
SUB1, MELK, SDK2, PNP, FANCG, CXXC5, TFCP2L1, CHAF1A, EIF4A1, MAPT, PCLAF, UHRF1, PRIMA1, CDCA4, CT62, RAD54L, H2AC16, ID4, KIF12, KIFC1, MCM3, H3C15, IER3, ZNF367, H2BC10,
PSMC3IP, CCDC85B, RFC5, H2BC4, UNG, ITPK1, CLSPN, THSD4, MYBL2, H2AC13, TCOF1, MDC1, TICRR, PHACTR1, CEP128, ZWINT, SLC2A1, H1-3, CHAF1B, C19orf48P, TIAM1, DCLRE1B, GINS4, MYC, MCM7,
PGLYRP2, H2BC15, DSCAM, PARD6B, ETNK2, CXCL14, SLCO4A1, NKAIN1, MRPL12, LMNB2, PDZK1, PHLDA2, XRCC3, MCM6, MCM10, TMEM64, FAM184B, H3C14, WNT4, TRIP13, TMPO, RET, LIG1, UBE2M, H2BC8,
ELOVL2, H2BC12, CDC25A, FKBP5, CDC6, RRM2, SLC39A6, H2AC8, FANCA, H2AC6, HNRNPA3, TYMS, CDT1, H2AC17, ADAMTS1, H4C5, PGP, POLR1G, POLE2, H1-4, EXO1, HSPB8, STC1, HNRNPAB, IL20,
H1-5, GREB1, IL17RB, NDUFAF2, RANBP1, HES1, TMEM97, ENDOD1, BUB3, ASF1B, FEN1, ZDHHC22, MAPKAPK2, SULF2, MCM4, PCNA, H3C7, DEK, H2AX, E2F1, H1-2, TFF1, PTGES3, CCDC86, PKIB,
FKBP4, DNAJC9, H2AC21, H3C2, SLC7A5, H2AC12, RFC3, HMGB2, WDR62, PAQR4, ELOVL5, A4GALT, SERPINA3, RARA, SOCS3, PNMA5, ZNF703, FABP5, H4C2, MCM5, POLD2, STC2, CCNE2, CDK1, GFRA1,
SLC7A1, HMGB1, DTL, CDCA5, FAM222A, H3C10, TUBB, HELLS, TEDC2, YWHAH, PKMYT1, NPY1R, RP1-34B20.21, MAD2L1, B4GALNT1, BIRC5, FOXM1, EFHD2, POLA2, IGFBP4, NHERF1, RBP7, FAM111B, JUN, TUBB4B,
TUBG1, NXPH3, TGIF2, LMNB1, ALYREF, CDC45, WDR76, CAP2, IDI1, TCF19, TOMM40, RFC4, H2BC7, SNRPD3, BLM, H2BC13, RAPGEFL1, HAUS7, H2BC17, E2F8, TPD52L1, EBP, MICB, HASPIN, ABAT

Study: GSE154058
